Gene list: CRCGN015_MCF10A_48H:B10
Species: Homo sapiens
Database: Harmonizome dataset Carcinogenome Chemical Perturbation Carcinogenicity Signatures
Description: sulfuric acid compound with 2-methyl-1,4-benzenediamine (1:1) 100.34 um perturbation at 48 h in MCF10A (Carcinogenome)
Set type: small molecule perturbation
Association: gene-small molecule perturbation associations by differential expression of gene following small molecule perturbation
Measurement: gene expression by L1000 assay

Increased expression (1000):
GJC2, WIF1, MAGEL2, LGMN, NOSIP, KIF21B, TUBA8, CABP5, NEUROD6, RDH16, EYA3, CCDC86, PLA2G15, MYLK, C1S, C1R, GTF2IRD2B, PACSIN3, IFNA13, OR1E2, SIX6, CPLX2, CNMD, NALF2, PSRC1,
KDM7A, ABHD6, ASRGL1, BRINP2, JPH2, SLITRK3, ABCG4, PCDHA10, LOC124900388, GPR63, FN3K, SLC28A3, FAM107A, HDAC11, KLK15, DNAH7, ADCYAP1R1, PHC1, KCNJ9, GRK1, DNAJA4, ACSM1, FICD, CYP24A1, SRC,
CDH20, ADGRF1, PRR7, DENND2B, ABCB9, KCNA4, CTNNA2, CCDC82, RNF122, LONRF3, CA5A, TRIM49B, TBR1, TBKBP1, CHAC1, ENTPD2, YOD1, VCY1B, IL20RA, CCDC9, SLC8A2, ANKRD44, HOXA2, SLC22A13, LCN2,
KCNV1, PRH1-TAS2R14, PHAF1, SALL1, CADM3, KIR3DL3, WRNIP1, MYO16, SYP, PYHIN1, EFNA3, MUC3B, KIR3DL2, ZNF549, BTNL2, KRT33B, PGPEP1, CA14, PAMR1, TLR6, KCNV2, COLGALT2, GPRIN2, ABL1, VPS50,
ECHDC2, ABI3BP, MYH15, GAL3ST4, HSPBAP1, ZBTB39, PGLYRP4, ABCB11, WASHC5, ELF3, NRCAM, CARS1, MTUS2, KCNH4, GPR85, ZNF205, ZNF506, SPINT4, ARHGEF26, CCDC71, IGF1R, EVX1, TPO, HGD, UGT2B10,
CXCR4, PTPRS, A4GALT, NTN3, PPP1R9A, ADPRH, GNAT1, ARPIN-AP3S2, TET3, MORN1, CYP3A43, IQSEC3, SMPDL3B, ELAVL2, GPR25, DENND4A, TXNRD1, PLCB2, RRH, ITPKB, CIBAR1, HYDIN, SLC14A2, SLCO1B3, FBLN2,
OR2H1, PLEKHA4, RBPJL, C8A, TMC7, SPSB1, ZNF529, CD101, ODAD2, FGF7, GDF9, POMC, DNAJB2, PRKCQ, GDF5, IFFO1, IGHMBP2, SLC26A1, TF, S1PR2, ATP1A2, CDK20, AP5Z1, ZIC3, PSG5,
SEMA7A, SLC24A4, TBX19, ERN1, HCN2, HPSE2, CCL16, KIFC3, FCGBP, CPLX3, PTPRD, TAS2R8, GLRX, ZXDA, PDCD1, IL36A, WNT2, SETD1B, ENTPD7, GRIN2A, CES1, TRMT9B, COLEC10, ARL4D, ZFP91,
MAP3K19, THRB, STON1-GTF2A1L, CHRM2, PTAFR, GJB4, TTPA, HMX1, OR12D2, BMP15, RGS6, TAF13, PCNX2, GPR162, KCNQ3, CASR, MROH9, AGTR2, APOBEC3F, GOLGA6B, SLC9A1, GTPBP10, LMTK2, GRTP1, TREM2,
SOX14, CFAP68, SLC38A7, RASAL1, SIRPB1, CD207, NKX2-8, EMSY, HTR1A, LOC124903372, PADI2, LEFTY2, CCNK, PFKFB1, IFNA21, RAPGEF1, DCC, NYX, PAX8, KCNAB3, ADARB2, TLR4, KCNH1, MYBPC2, TMCC2,
NABP1, ZNF157, GYS2, ANKRD34C, RASSF8, CST8, ARID3B, RPA4, SECISBP2, RDH8, DDX43, IMPG2, CCNJL, SLC30A4, CCDC181, GPR32, ADAM30, GHRHR, PCDHB12, ABCA1, CPEB1, CLCN1, PLEKHO2, F2RL2, DMWD,
GNA14, HS3ST3B1, COL13A1, NRXN1, CCNO, SLC17A6, NRTN, KCNC3, HCRTR1, ADRB3, BRAF, PEX5L, SBSPON, CMTM6, ROM1, SCN9A, IFNA6, AKR1D1, ARID5A, IFNA7, ASB4, FOXL1, ABCD2, NCR2, GRAP2,
ADAMTS20, GLRA1, CETN1, PLAG1, ZNF219, ARHGAP45, KRT83, ZNF749, GPR3, MEGF8, OR7C1, CACNA1E, MYOT, GIPR, TBX5, ASTN1, B3GALT1, CNGB3, GDF2, GP6, MADCAM1, CHRND, PCDHB13, APOC2, KLRC3,
KCNMB4, TJP3, HRK, ZNHIT2, DTNB, TBC1D22B, TFEB, PTPN7, CPSF4, TSHB, GRIN2D, IFNA2, FAM110D, ZNF473, FSHB, ADAM18, KIF25, HSPB2, CPNE6, DDX25, OTOR, ZNF225, PRSS16, CNGB1, KLHL29,
MCF2L2, ZNF254, SNTG2, ATP8B3, CACNG2, ZBTB10, UNC5C, NMBR, SVEP1, P2RX7, PLA2R1, NHLH1, OR7A17, WNT5A, CLCN4, FGA, ZNF780A, ADAM28, AMELY, APOL1, CHRNA2, CEBPE, ADAM21, ALPG, PCDHB1,
MAGIX, SCN5A, LEFTY1, IFNA8, CNTNAP3B, CACFD1, OBSCN, MC5R, PPP4R3B, TEX12, FOXE1, TAAR2, CTAGE1, ADH1A, AVPR1B, MLLT1, DCAF13, MAN1C1, SOX3, CD8B, OTUD7B, SNPH, GJD2, CD300C, SPDEF,
SQSTM1, OR2W1, SYCP1, KCNMB1, SGPP2, BARX2, FAM174B, MYOZ2, ULBP1, IFT22, GLI1, PCDHB8, HRH4, DOCK5, RAX, CNN1, ZNF221, CYBB, CCDC33, ZNF671, F9, CYP39A1, KLF15, TCEAL2, PLEKHJ1,
RNLS, RASA4B, SLC29A3, NOX1, NSUN7, NPTXR, TFDP3, CLDN9, ZNF343, ACADSB, UCN, CYP2E1, POU1F1, NCAM2, ZNF132, ZNF442, NPAS1, ZNF154, TMEM223, RAB15, PPEF2, BCL9, VN1R1, LIM2, CYP2R1,
GPR143, H1-1, ADAMTS7, FBLN1, IQSEC2, BNC2, KRT35, PRKCE, BAIAP3, GIT1, ETV3, CX3CR1, GPR31, LGALS12, PHF13, PRKRIP1, SLC2A11, PDE1C, ZXDB, ANKS1B, FAM135A, CYTH2, ZBTB33, LRIT1, MTMR7,
NUP62CL, TCF7, CELF3, ODF1, HAMP, GRM2, FKRP, HSD17B3, IMPG1, ZNF507, LATS1, FSCN2, TBL1Y, HCRT, IKBKE, MLNR, GDAP1, SLC25A38, KIT, TBX4, GPR52, NEUROG3, ZNF175, MAGEC3, EPB41,
IFNA10, NIBAN1, HOXA6, PFKFB4, ADCY10, USP53, MYRIP, SIGLEC6, SDK2, SCAI, VRTN, GLI2, TRPC6, DDR2, SARDH, GHRH, BPY2B, PTK2B, TAS2R13, MYOM1, TRPM2, TIGD6, SH3TC2, NR1H2, CFHR3,
GRPR, KLRC4, SCT, PREX2, ZMYM5, SEC14L4, LOC128966601, SLC5A4, CCDC70, ANKRD2, GH2, AMH, ADAM2, TTC17, COL19A1, IFT140, NR6A1, SYK, PPIL6, HAND2, CYP27A1, KRT38, KCNC1, RFX1, FRK,
NGB, LFNG, NLGN3, CFHR5, OR3A2, MKS1, SNCB, ZNF510, TAS2R4, SEMG2, PHF21A, LGALS9C, NFIX, PRDM2, SLC17A7, ZNF780B, SLC38A4, PHLDA3, PRDM16, CDK11A, LOC100996709, DNASE2B, SPACA1, GP5, SHFL,
PCDHGB5, RGSL1, PCDHB3, KIF5A, FMO3, DCAKD, NPHP1, HIF3A, NALF1, ATG2A, CYP2W1, RFX3, PPARD, NECTIN1, ERMAP, MPP2, AMHR2, GEMIN7, CIITA, SPEF1, GPLD1, GRM7, ZIM3, SLC5A7, SPSB3,
ATF7, UGT2B28, MTSS2, AKAP5, SEC14L5, CAMKV, PON1, PRDM13, C5, LUZP2, BTN2A2, GLT8D2, MMP27, VWA5A, CASQ1, OR1A2, WNT2B, BIN3, MAP3K20, SIRT1, CITED1, USP20, SRCAP, TEX13B, HLA-DMB,
RGL4, TLX1, CYP7A1, NPPA, ADRA1A, AGAP2, ZNRF2, LUZP4, DNAJC22, GFRA4, SOX10, CELSR2, ATP1B2, SERPINA10, NCAM1, CSF1, CFAP410, TCP10L, RPRM, TRIM46, SPICE1, TTBK2, SLC44A1, AOC2, RND1,
TAS2R9, HTR5A, PPFIA3, AP4E1, KRTAP5-2, CFAP44, CHRNB3, FPGT-TNNI3K, GLP1R, HAO1, VSIG2, IGSF1, NOX3, DMD, DPP6, DCAF1, SPATA6L, PILRA, GRM5, AMOT, RCE1, PDE11A, REEP2, SMCP, LOC124906748,
SLC6A1, SLC26A4, ACTN2, CSHL1, BMP8A, PIWIL1, H2BC3, MAGEB3, JUN, SLCO1C1, ZKSCAN8, TRPV1, LUC7L, TRIM49D2, SIGLEC5, LGALS13, ACSM5, FGF17, GRIK3, DIO2, ZNF391, SCN4A, MAP2K6, LY9, MS4A2,
ATOH1, ATXN3L, CLCN6, SLC25A31, PARP11, MYOG, ACTG2, JAKMIP2, ZNF3, ADRA1D, PCDHGA11, CRYBA1, MGAT4C, NNAT, PGBD5, KCNJ10, TSBP1, HTR3B, LGI2, LCP2, PCYT1B, RUNX2, ZNF592, MYH7, LRCH3,
LTBP4, FZD10, ZNF778, ZBP1, CATSPERB, CASS4, ACAD8, CACNA1H, TRAPPC14, MAPK8IP2, CATSPERH, CNTN6, NXF3, ZNF471, TPM3, OR2S2, KCNJ6, ZNF444, GPT, PLSCR2, APOBEC2, POU6F1, KCNQ4, GABRQ, KCNJ5,
SLC4A8, N4BP3, TRDN, IL6R, PAPOLG, PSG7, TEX10, GABRB2, ST8SIA4, ZNF460, SHOX, ENPP1, RAD54L2, TEX28, BEST1, SLC4A7, PCDHA3, CFAP74, NKX3-1, TRIM31, IRS2, GFM1, KIAA1549L, ZNF835, EPCIP,
FCGR1A, LBX1, TAS2R16, TEF, ASGR2, EFCAB6, NTN1, CNPY4, FKBP6, IL19, SAMD4B, POC1B-GALNT4, PAX3, STXBP5L, SLC17A2, SV2A, TEX15, KRTAP5-3, TTLL3, CLCN7, KCNA3, SLC2A4, OR7C2, ATXN2L, PSORS1C1,
PTPN22, SSTR5, EFNA2, REPS2, SH3GL2, SH2D2A, CEP41, DMPK, CFAP69, DSCAM, FPR3, PLCH1, KLHL11, FSHR, NOX5, ASXL3, B3GAT1, GML, SSBP3, TRHDE, ADAM20, TCEANC2, SPANXB1, PRDM5, SORCS3,
ITGB1BP2, GPR137, MPIG6B, GPATCH3, VIPR2, TNP2, F12, GZMH, CYP2A6, LOC107987462, SNTG1, MYH7B, ZNF423, TP53TG5, LARGE1, ZNF222, DYRK1A, SP4, RBMXL2, PTGDR, SIGLEC7, CHD6, UNC93A, OPRK1, ASMT,
ADGRD2, OPRM1, NPHP4, BCL2L10, ONECUT1, GRIN2B, ZNF345, GUCA1B, DOK2, OR1A1, GNRHR, THRA, NEU2, PDE6A, ZNF235, LDHAL6B, VPS53, PBX2, CBFA2T2, RFPL1, TRPC5, ACVR2B, ZNF286A, LOC100996750, IFNA16,
TYW1, SLC8A1, SLC6A9, RARRES2, BAHD1, LHX3, MSR1, CHIA, AANAT, STX1A, GSC2, GLRA3, RIC3, TSR2, RGN, OR10H1, KCNJ4, SAA4, ELAVL3, GSTT4, SLC25A30, KLF8, KLRD1, PTTG2, CDH22,
SLC1A2, SLC12A9, TLL1, CNGA3, LGR5, METTL16, CNTN2, TLL2, PTPN21, FBXO22, ZNF674, ALDH8A1, TBC1D17, TMEM151B, OR1D2, DIAPH3, ACTA1, PPARA, ASCL2, RAB40A, CDC42EP2, FBXO46, SUPT6H, CP, ZFPM1,
PFKFB2, TRIM36, BSN, TNR, TNFSF14, AMELX, GFAP, FLT4, RAB4B, SAE1, MAPK8, P2RY4, TP53, KCNJ14, SLC16A8, LHCGR, ENO2, PPP4R4, FOXH1, SPRING1, CCDC144A, MASP2, TBC1D30, SLC30A3, OPRD1,
PRSS22, KSR1, MASP1, SCN8A, ZFR2, MFAP4, CNKSR2, CALCOCO1, GPR45, FAM204A, PACC1, OLAH, SFMBT1, MATN1, KNL1, PPFIA4, CABP1, FGF1, ANP32D, CSRP3, KLC3, DRD3, P2RX2, KALRN, MYF6,
OR2B2, MOG, KCNB1, PHF8, SUV39H2, CNGA1, LOC124907012, EYA2, SPTBN5, TSPOAP1, SIRT6, PDE12, TRO, GPR176, HID1, ATG13, KLK14, FMO4, SEMG1, PIWIL2, MADD, CD33, RAD21L1, HTR1E, CRHR2

Decreased expression (1000):
PCNA, WDR12, DCK, ANXA3, ANXA7, CDC20, MELK, RUVBL1, TIMM9, ASCC3, MSMO1, OAT, CYCS, MYC, FASTKD3, IARS2, VPS28, EBNA1BP2, RBFA, COMMD8, HDAC2, CD320, CD58, NGRN, STN1,
REEP5, PSMD10, SLBP, APRT, COPS4, PEX2, H2AZ1, TSPAN3, C1GALT1C1, EXO1, INTS12, HACD3, LAMTOR3, UQCRC2, FKBP3, MVP, UTP11, AKAP11, MRPL19, NDUFS1, MAD2L1, STAMBP, NUDT9, ABCE1, HSP90AA1,
GTF2A2, UCK2, UCKL1, PLK1, LDHD, MRPS2, POLE2, STOML2, PIGH, KIF20A, AKT1, UBR7, ESD, GEMIN6, SEC31A, SLIRP, GOLT1B, XPO1, TM9SF3, SLC30A9, SLC25A5, SMYD2, TSNAX, EIF3CL, RGS2,
HPRT1, TFB2M, PRPF4, CAB39, TIMM13, CBR4, PCMT1, PSME1, IDI1, XPNPEP1, NDUFV2, GRHPR, MRPS16, CDC123, PSMA4, CCT4, HSPB1, HSBP1, MMP24-AS1-EDEM2, MRPL12, RTRAF, DCTD, RIOX2, NCBP2, C1QBP,
CCT7, CDKN3, PIGN, IFI35, ALDH18A1, HSPE1, DHX15, MRPS15, PCBD1, JPT1, MPC1, VPS26A, UBE2D3, SNRPD3, G3BP1, TXNDC9, LDHB, TMEM131L, NDUFB3, LAMA5, DNAJA1, CMC2, NHP2, ENTR1, CNRIP1,
SKIC8, POLR1A, DDX10, CENPS-CORT, DDX1, QDPR, TACC3, S100A6, PPIP5K2, PRMT5, PBK, YME1L1, HSPA8, ETFB, PCBP1, NETO2, HIRIP3, UROS, ERI2, PPCS, DPM1, TXNDC5, TUBG1, VRK1, PYGL,
ADO, SKP1, OXLD1, SDHB, PFDN1, POLR2K, CCNA2, MRPS7, LAP3, CDC45, ACTR10, SLC35F2, CBX3, LARP7, CCT3, MED28, GCSH, PSMD8, CSE1L, PPP2R3C, CENPA, TOP2A, YIF1A, ALG11, GRPEL1,
RAI1, PFKP, HACD2, MICA, SUCLA2, RNF103-CHMP3, ABHD10, DCXR, HMMR, PRPS2, HINT1, KIF2C, POLR2H, ERGIC2, ELOVL6, ADH5, PFAS, NME4, PRDX4, NAA15, NDUFB6, POLR2I, RBM22, RPA3, DDX46,
ARL6IP1, MRPL33, DARS2, HNRNPF, BABAM1, ANXA2, ATRAID, SNX2, HMGB2, SRP9, PRELID3B, DEXI, CCT5, COA3, LGR4, SSR1, DSTN, SHOC2, PNPO, P3H4, CCNB2, CNIH1, XRCC5, CEBPZ, COQ2,
MDH1, SPDL1, TUFM, NDUFB5, ACOD1, GTF2H5, PSMA3, LYRM2, PIGP, TSPYL1, MRPL34, SORL1, DSG2, OXCT1, CKS1B, YWHAQ, BZW2, DNAAF2, HYAL2, TM2D3, HEBP1, PMPCA, BLVRA, OXSM, PPA1,
DCTN3, ERH, HSPD1, ADIRF, MRPL17, S100A10, CENPX, CHMP5, NOL7, PPA2, MXRA7, RPS15A, VDAC1, ATP5F1C, LSM3, STOM, SLC25A32, FHOD1, GPX7, NNT, FAT1, CRYZ, S100A14, CD151, RAN,
KRT7, GINS2, TMSB4X, TUBA1C, TAGLN2, PGM1, MCM3, CENPU, MRPL42, PHB1, ASDURF, METTL8, LRPPRC, SUCLG2, ATP5PO, AASDHPPT, EIF4E, LOC124908558, VBP1, ORC6, FDFT1, NCOA4, MDFIC, CTSC, SPCS1,
EXOSC9, SAR1B, GLO1, AIMP1, MCTS1, RNASE7, ACYP1, CLTC, BIRC5, RAP1GDS1, SEC24B, LYPLA1, ATP5F1A, SESN1, GUK1, DCTN6, NDUFA8, MRPL3, TMEM14A, PPIC, GEMIN2, IMMT, BZW1, COL4A1, ACSL3,
LOC112694756, RABEPK, PUF60, RWDD2B, KIF23, FSTL3, GRSF1, LOC128125822, TCTN3, RSAD1, TARS1, ITFG1, BTBD1, RNF11, MTIF2, USO1, CCNG2, TRAPPC4, TAF9, NLRP2B, PCDHB11, RABGGTA, LSM2, NDUFS2, ERLIN1,
TRIP13, MRPL40, DTL, ACLY, TMEM168, RMDN1, ATP6AP2, USP13, RWDD1, TEFM, MRPL58, PCLAF, CDCA3, DYNLT1, CYP51A1, IARS1, MAGED1, DEK, HOXA10-HOXA9, HSPA4L, INTS13, TPGS2, ATP5F1B, MYL12B, UTP3,
CDC25B, GRID1, PPDPF, SIGMAR1, DNM1L, NOLC1, SEC23A, NPLOC4, CNPY2, ZBTB35, SERINC1, NDUFA7, IBTK, RRS1, BST2, NMD3, PGRMC1, URI1, CTNNAL1, UQCRFS1, UBE2C, TMSB10, DENND10, MPC2, ELOVL1,
MRPS27, NDUFC1, RIOK2, ETFA, CCNI, ADSL, PROCR, PARP2, MTREX, RACGAP1, TMX1, ABRAXAS2, KAT2A, TUBA1B, PCMTD2, ABT1, PIEZO1, ARL4A, GNA11, AKR7A2, MGST3, TP53RK, SEPTIN10, GPD1L, ARPP19,
SEH1L, NEK7, EZH2, MPZL1, ATP5F1E, MRPS35, UFSP2, TRAPPC8, NDC1, SRMS, MRPL16, OSBPL9, ALG5, KIFBP, HMGA2, CAP1, SLC35A5, KIF18A, LRPAP1, PWP1, GSTP1, LOC128966597, ID3, PSMD1, ZDHHC6,
ATP5PB, PDLIM2, NDUFAF4, CSTF3, SOAT1, MFAP1, MTX2, COQ9, MRFAP1L1, CD164, AIMP2, ATMIN, SMAD2, TCTA, SDHD, DHCR7, CNBP, NUP43, NCAPG, PMS1, SH3YL1, GNAI1, FAAP100, PAM16, TTC27,
IMPDH2, ARPC1A, CHEK1, EMC8, PSMG2, EFEMP1, TMCO1, ACO2, HMGCR, AARS1, NARS1, GPN3, AGPAT5, KPNA2, LAS1L, MRPL39, TRAPPC3, CRLF3, CHMP6, VCP, CALCOCO2, PAIP1, MYCBP, MACIR, SDHC,
NELFCD, ARL5A, CTPS1, PAICS, FRG1, RTCB, TUBB6, GALNT1, RABGGTB, DLGAP5, CDCA8, SLC75A1, GGNBP2, MCM6, SNRPG, BUB3, PDCD10, PRMT3, ADI1, LYSET, DERA, DEPDC1, ICE2, TMEM14B, LANCL1,
LRBA, OAS3, ANP32E, TMEM33, RDH11, GCH1, ZNF146, COMMD10, MAN2B2, MOAP1, GADD45GIP1, DDHD2, TARBP1, FN3KRP, SMARCE1, MMADHC, TPM4, SERBP1, SSBP1, UGP2, TASOR2, ADGRE5, MAEA, NARS2, PEF1,
SLC6A15, MCM5, ABI1, NPM3, CCT6A, NUSAP1, NIPSNAP2, TMEM187, CCNC, COCH, MCM10, RDH14, LARS2, GOLM1, HNRNPR, USP1, RPL26L1, AP2M1, LCMT2, UTP6, SETMAR, DTYMK, MTDH, CAPRIN1, ROCK1,
IRX5, CUEDC2, EAPP, JTB, TWF1, HAX1, POTEF, PROM1, RRM2, PRC1, CUTC, ADAR, HADHB, FIP1L1, HNRNPA2B1, TMEM165, ARHGAP29, ZNHIT3, PDIA3, NCAPD3, EIF4A3, PPP1R8, SHCBP1, SNF8, GDE1,
MAT2B, FAM216A, AMZ2, GID8, ZMPSTE24, FIS1, EIF3A, MICU2, MTHFD1, RPL36, GET3, PSMB1, NUP155, TNIP1, TENT5A, NME2, ENOPH1, SNRPD2, MRPL35, SNRPE, GRWD1, DMAP1, ISOC1, MRS2, RPRD1A,
NUP54, BOLA2B, MAIP1, KIF5B, CHPT1, PTGES3, CISD1, DDTL, SLC20A1, CAV2, GOLPH3, DYNC1LI1, SAP30, TAF1D, MKKS, ANAPC10, PPP3CA, CKAP5, BBIP1, SNX17, SRP72, LGALS3BP, EIF3B, MRPL9, ENO1,
RPP40, NCKAP1, PRKCZ, IGFBP2, MTPAP, EIF2S1, TMEM267, GTF3C3, BOP1, AVPI1, GAR1, HSPA1A, LAMP2, ACOT9, SPATA20, EXOSC10, SLK, PES1, PRDX1, TMED7, UNC13B, TOMM20, DUS1L, RHOT1, MTG1,
CAPZA2, HAUS3, PREPL, PRDX5, SLC50A1, TMEM185B, POMGNT1, DGAT1, IMPDH1, TTC19, TIMP1, POLA2, NDUFS8, CASP7, NOC3L, PGK1, MYOF, ERVMER34-1, CKAP2, EMC7, EEF1E1, VPS4B, GRINA, TRAPPC2L, CBX1,
ANP32A, PITRM1, LSM1, EPS8, ASF1B, COPB1, NDUFB7, RPL39, PPP1CB, GPSM2, MARCHF5, ATP5F1D, SMPDL3A, TRAM1, ITGB1BP1, PDGFC, ACSF2, CALM2, ATP5PD, ANPEP, OSGEPL1, GATB, PTGES, ITGAV, TMEM11,
VAPA, NELFB, ZBTB11, ERMP1, KPNA3, AHSA1, NUDT2, NDUFS4, YWHAB, CTNND1, ZPR1, CENPN, GTF3A, DHX29, FXYD5, UBE3C, ASAH1, CDC40, DCLRE1A, RCAN2, TP53I3, ZBTB5, CLNS1A, DCTPP1, LIPT1,
CALM1, DLAT, PIGF, TMEM131, MEMO1, RAP1GAP2, CACYBP, EIF4G1, CD46, SNX3, SNUPN, PARG, SPC25, TUBA1A, ZNF7, CFAP20, NUP37, WDR3, TTK, TPX2, RPS3A, SCAND1, CENPB, MAK16, SLC2A4RG,
PLAC8, DR1, ARL6IP5, PRRC1, UQCR10, ASPM, NAA10, ZFYVE21, SNX24, RCN1, IGFBP7, DDX19A, AP2B1, COA4, LSM4, RNF4, NPR2, DCTN4, PGRMC2, SERTAD2, NUP205, SET, IQGAP1, RFK, WASHC3,
COASY, DKC1, EZR, RECQL, AKAP8, NOP14, CEP55, DNTTIP2, DOCK1, INTS3, HSPA9, SMARCAL1, CLOCK, ALDH9A1, SUMF2, ACY1, WDR43, STK26, THEM6, RLIG1, CDK1, PHF10, S100A9, RNF14, DAZAP2,
ENG, GPS1, ECH1, MCUR1, ACTG1, FBXO9, NUP93, NUTF2, NDUFB1, OLA1, RPL27A, ZNF185, EXOSC8, GIN1, WDR45B, TM2D1, PEX11B, MRPL15, RBL2, CETN3, ABCF3, COX5A, UTP20, GMFB, SNRPA,
DUSP14, MBD1, NDUFS5, HEATR1, MAP1LC3B, SKIC3, ZC3H7A, HNRNPD, CAPNS1, DDA1, NFU1, BLMH, TAB2, RAB22A, PGLS, THAP4, ARF4, LEPROTL1, RFXANK, CRLF1, FKBP11, COX7B, UQCRC1, VKORC1, HSD17B12,
GNB1, COLGALT1, LDLR, HMGXB4, PSMA5, MOB4, AHCY, RPS27A, MEX3C, CDH5, ATP5MC1, KIF14, UBC, LARS1, CHMP4B, RPP38, ITPRID2, LAGE3, NME7, IFT25, SUPT16H, ALG3, CMPK1, SACM1L, CCNG1,
GNG10, RPS21, SMC4, RAB5C, ZC3H15, FKBP9, HARS1, OSBPL8, MCMBP, TCP1, THTPA, ACSL1, LDHA, HTRA2, FKBP1C, PUS7L, POLR3K, FANCI, CDK2AP1, ECHDC3, ACOT7, NDRG3, AK6, TXNDC15, IFIT5,
COMMD3-BMI1, PRKDC, MST1R, UAP1, PHKB, MRPS18B, DYNLRB1, DHTKD1, SERPINB6, MICALL1, RPLP1, XRCC6, TXNL4A, CYFIP2, CSNK1G3, SH3D19, CENPE, HNRNPM, ILF2, FKBP14, LOC124905557, APEX1, EDF1, DMAC2L, UBE2L3,
PAK1IP1, TSPO, TIMM23, MT2A, ATIC, CD81, EIF3I, SFXN3, ATP6V1G1, KRT18, SRFBP1, HIKESHI, APOO, SF3A1, SMARCB1, TMEM230, GTF2E1, INPP5A, METTL18, ST13, MSH2, ATP5PF, KRT10, MAPK9, RNF138,
FBXO5, PEX3, WDR1, ATOX1, HSP90B1, ZNF207, TTLL12, CD99, HADHA, RHOC, KANSL1, PSMA6, CDC25C, RPL23A, SLC39A6, NAE1, DLST, SMG8, GSTA4, ADD1, POLG2, VIM, MRPS31, CRTAP, CRIP2
